Set: CPC005 A375 6H-ml 9 hydrochloride-10.0
Species: Homo sapiens
Database: Enrichr library LINCS L1000 Chem Pert
Set type: genes differentially expressed after treatment with a drug or compound
Resource: https://clue.io/

Up-regulated or higher (30):
CEP97, AP3S2, FZD9, KRT5, NTRK2, ATF7IP, DGCR8, KLHL20, CCR1, AKAP13, ACOX1, QTGAL, GRIN1, FEV, CASKIN2, DBP, NPR1, FOXG1, DEFB1, BCAN, ADD3, DYRK2, PDE4DIP, APOOL, ACYP2,
DLK2, GATA3, MAPKBP1, NOS3, CELSR3

Down-regulated or lower (27):
- AAK1 (AP2 associated kinase 1)
- ATRX (ATRX chromatin remodeler)
- CCL18 (C-C motif chemokine ligand 18)
- COL2A1 (collagen type II alpha 1 chain)
- CYLD (CYLD lysine 63 deubiquitinase)
- CYP2C9 (cytochrome P450 family 2 subfamily C member 9)
- DDX19A (DEAD-box helicase 19A)
- ESR1 (estrogen receptor 1)
- ESRRA (estrogen related receptor alpha)
- FCMR (Fc mu receptor)
- GRAMD4 (GRAM domain containing 4)
- HUNK (hormonally up-regulated Neu-associated kinase)
- HUS1 (HUS1 checkpoint clamp component)
- IARS2 (isoleucyl-tRNA synthetase 2, mitochondrial)
- IDUA (alpha-L-iduronidase)
- ITGB1BP1 (integrin subunit beta 1 binding protein 1)
- JPT2 (Jupiter microtubule associated homolog 2)
- MOG (myelin oligodendrocyte glycoprotein)
- NPHP4 (nephrocystin 4)
- NR4A3 (nuclear receptor subfamily 4 group A member 3)
- NUDT21 (nudix hydrolase 21)
- P2RY13 (purinergic receptor P2Y13)
- SERPINA6 (serpin family A member 6)
- TBC1D1 (TBC1 domain family member 1)
- TCERG1 (transcription elongation regulator 1)
- TIMM9 (translocase of inner mitochondrial membrane 9)
- TMA16 (translation machinery associated 16 homolog)
